RASA4
Homo sapiens, Harmonizome dataset CM4AI KOLF21J CRISPRi Gene Perturbation Atlas

RAS p21 protein activator 4. This gene encodes a member of the GAP1 family of GTPase-activating proteins that suppresses the Ras/mitogen-activated protein kinase pathway in response to Ca(2+). Stimuli that increase intracellular Ca(2+) levels result in the translocation of this protein to the plasma membrane, where it activates Ras GTPase activity. Consequently, Ras is converted from the active GTP-bound state to the inactive GDP-bound state and no longer activates downstream pathways that regulate gene expression, cell growth, and differentiation. Multiple transcript variants encoding different isoforms have been found for this gene. [provided by RefSeq, Jul 2008] (NCBI Entrez Gene Database, 10156)

Set type: gene perturbation
Association: gene-gene perturbation associations by differential expression of gene A following perturbation of gene B
Measurement: gene expression by RNA-seq

Increased expression (221):
SRARP, GALR3, TMPRSS15, CAMK2A, GLB1L, GDNF, FABP1, SLC26A4, GPR20, LRRC56, QNG1, CELA2A, LRRK2, GBX1, DMP1, SERPINB8, SERPINB2, MAEL, NNMT, SCN10A, TSHZ1, TXNDC8, PRELP, ANXA8, FAM180B,
NTRK1, ENPP6, NAPSA, CLEC12A, FGF21, BSND, ASB15, VTN, FGD2, MUC2, MBLAC1, HES5, CRYGC, TBATA, B3GNT3, EPGN, HLA-DPA1, LOC105378220, KLLN, HMX3, GPR101, LGI1, F2, TM4SF20, SIRPB1,
SH2D6, GPR26, SLC30A2, PBOV1, ANKRD34A, EDDM3A, MAS1, LIPJ, CATSPERH, ZNF726, C3AR1, OR10H1, ZAR1, PROP1, CLDN16, SOHLH1, SCEL, MYH6, ZNF728, GBP6, EIF2S3B, OR1R1, CIMIP7, LINC02268, CFAP95,
DYNLT4, JAML, CALHM5, GMCL2, STYXL2, MGAT4D, DNAAF1, MYOG, UBL4B, MYH15, TFEC, C10orf67, FCER2, HPR, TUBA3D, NKX2-6, INSRR, CCR8, SASH3, SPRR2A, SLC2A5, MYL10, OR52E4, OR51M1, VSIG8,
ASIC4, OR10AG1, IL1R1, RBBP4, ITIH2, OR52N2, SULT2A1, FBP2, RTBDN, DEFB107B, SH2D1B, SPATA31A1, KCNA6, RGS11, SMKR1, MYF5, GP1BB, APOF, CLEC4F, PMP2, KRT17, PRSS54, CDH10, TCP11X1, CCDC27,
RIIAD1, LRRN4, MEIS1, RIPK3, SLC38A8, B4GALNT2, TF, ITGB2, PRR35, PTPN22, SAMD9, EGR3, TEKT1, SERPINA5, MUCL1, DRD5, PRSS57, CACNG3, LRRC31, CD22, TMEM156, ASCL2, GALP, IL33, GPD1,
ORMDL2, OR52I2, HNRNPH1, IRX5, TRPM5, TWIST1, IHH, NWD2, PAGE2B, SMCO3, ERP27, PFKFB4, WDFY4, PMCH, AHCYL2, ICE1, HAO2, AP4E1, IGFLR1, MRPL44, TUBA1B, CORO1C, CHD4, CCDC180, NUDT22,
NBPF26, MYPOP, KLB, MYADM, NOS1, HPN, SACK1F, CD302, LNPK, FBXL20, CCDC25, QRFP, FNDC8, DPH5, MYC, CORIN, HSD17B3, STN1, NOTCH2, TBL1X, PMPCB, DNTTIP1, MISO1, ABCB5, RTL8A,
HABP4, MKNK2, BBS4, ZBED1, EVL, XKR9, ADAM9, POLR2M, DEPDC1B, DDX10, ZFC3H1, SLC9B1, DENR, RASL11B, USP34, PRRG4, TRIM3, RNF113A, EIF2AK2, CCDC50, SLC38A2

Decreased expression (103):
CDH22, ESR1, NHLRC1, RHOV, ZFP28, RELN, TTBK1, KCNB1, TNFRSF18, ASMTL, TADA1, RFC4, WHAMM, EVA1A, C1orf146, HHIPL2, TTLL8, DORIP1, DGAT2L6, SFTPB, CYP2A13, TAS2R19, COPZ2, RNASEL, CRYAB,
MYL7, EVPL, MUC6, SYCP2, TNS4, SAMD15, SQOR, CLEC4G, YIPF7, GOLGA8K, HSPA1L, EOLA1, NMBR, RTL9, ASB5, HLA-G, SFTA2, SNX32, CACNG5, CNNM3, ATE1, FAT2, PYDC1, C11orf86, ADAMTSL4,
MKRN1, CAPN1, TSKU, H4C2, GPR18, TMEM59, VAMP8, SHISAL1, HASPIN, CENPO, LDLRAD2, MYO5B, KCNH1, CIAO2A, RABL2B, FRMPD2, SMC1A, CREB3L4, YBX3, KLHDC7A, EIF5, XRN2, HTR1A, ADCY7, HPS5,
FGFR1OP2, SRRT, IGHMBP2, TLR3, MRPL12, RPP25, PSMD4, GPR141, CACNB2, COX5A, P3H2, CFAP144, GPATCH2L, IRX2, RNF31, MARK3, KCNAB3, TPPP, SNRPA, POLD2, CSNK2A1, PSME3, CRABP1, ZNF44, OGT,
LYPLAL1, CCDC194, CRKL
